# pulmonary tuberculosis DOID-2957 mouse GSE48027 sample 832

Organism: Mus musculus
Source: Enrichr library Disease Perturbations from GEO
Set type: genes differentially expressed in disease samples or models against controls
Resource: http://www.ncbi.nlm.nih.gov/geo/

Up-regulated or higher (486):
2410024N13Rik, 9330175E14Rik, 9930111J21Rik2, A130014H13Rik, A2m, Abitram, Acod1, Adck1, Adgre1, Agr2, AI607873, Aim2, Aoah, Aoc1, Apobec1, Apoc1, Apoc2, Apol6, Apol7b, Apol7c, Apol9b, Art2a, Art2b, Aurkb, AW112010,
B930036N10Rik, Bank1, Batf2, BC023105, BC094916, Bcl10, Bcl2a1a, Bcl2a1c, Bcl2a1d, Bcl3, Brip1, Bscl2, Bst1, Bub1, C1qa, C1qb, C1qc, C3ar1, Calhm6, Casp1, Casp4, Ccl17, Ccl19, Ccl2, Ccl3,
Ccl5, Ccl7, Ccl8, Ccna2, Ccnb1, Ccnb2, Ccne2, Ccr5, Ccr6, Ccr8, Cd14, Cd180, Cd200r4, Cd274, Cd302, Cd3e, Cd3g, Cd4, Cd40, Cd40lg, Cd5, Cd52, Cd63, Cd68, Cd69,
Cd72, Cd79b, Cd80, Cd83, Cd86, Cd8b1, Cd96, Cdh17, Cdk1, Cenpe, Cenpk, Cep192, Cep55, Cfb, Ch25h, Chl1, Ciita, Cip2a, Cks2, CLCA4, Clec12a, Clec4a1, Clec4a3, Clec4d, Clec4e,
Clec4n, Clec5a, Clec7a, Clec9a, Cox7a2, Cox7b, Cox7c-ps1, Coxfa4l3, Csf2rb, Csf2rb2, Cst7, Cstb, Ctla4, Ctsw, Cxcl10, Cxcl11, Cxcl13, Cxcl2, Cxcl9, Cxcr6, Cybb, Cysltr2, Dapp1, Ddias, Depdc1a,
Derl3, Dhx58, Dnase1l3, E2f8, E330013P04Rik, Epsti1, Erv3, Esco2, Evi2a, F630111L10Rik, Fabp7, Fbxo48, Fcer1g, Fcgr2b, Fcgr3, Fcgr4, Fcrl5, Fgl2, Fscn1, Fyb1, Gatm, Gbp11, Gbp2, Gbp2b, Gbp3,
Gbp4, Gbp5, Gbp6, Gbp7, Gbp8, Gdap10, Gm10484, Gm10509, Gm12185, Gm12250, Gm4841, Gm5424, Gm5431, Gm614, Gm7609, Gm8221, Gpnmb, Gpr132, Gpr141, Gpr171, Gpr174, Gpr33, Gpr65, Gpr82, Gpr84,
Gvin-ps3, Gvin-ps6, Gvin1, Gvin2, Gvin4, Gzmk, H2-DMa, H2-Eb2, H2-K2, H2-M2, H2-M3, H2-Oa, H2-Q8, H2-T23, H2ac15, H2ac4, H2bc13, H2bc23, H2bc3, H2bc7, H3c10, H3c11, H3c14, H3c2, H3c3,
H3c6, H3c8, H4c4, H4c6, H60b, Hcar2, Hcst, Herc6, Hif1a, Hk3, Hmmr, Hmox1, Hpgds, Hpse, Icos, Ido1, Ifi202b, Ifi203, Ifi205, Ifi208, Ifi209, Ifi211, Ifi213, Ifi44, Ifi47,
Ifit1, Ifit2, Ifit3, Ifng, Igh-VJ558, Igh-VX24, Igha, Ighg3, Ighm, Ighv1-26, Ighv1-53, Ighv1-72, Ighv14-2, Ighv3-6, Igk-V28, Igkc, Igkj1, Igkv1-117, Igkv1-135, Igkv10-96, Igkv19-93, Igkv4-55, Igkv4-59, Igkv4-68, Igkv4-80,
Igkv4-91, Igkv5-43, Igkv6-15, Igkv6-20, Igkv6-23, Igkv8-19, Igkv8-30, Igkv9-120, Iglc3, Igsf6, Iigp1b, Iigp1c, Il12b, Il12rb2, Il18bp, Il1a, Il1b, Il1rn, Il21, Il21r, Il23r, Il2ra, Il2rb, Il6, Inhba,
Irf4, Irf7, Irgm1, Irgm2, Isg20, Itk, Jchain, Klra2, Klrb1b, Klrc1, Klrc3, Klri1, Klrk1, Knl1, Kpna3, Kynu, Lacc1, Lair1, Lcn2, Lcp2, Lilrb4a, Lilrb4b, LOC100505155, LOC433053, LOC435333,
LOC637260, Lpcat2, Lpxn, Ly6i, Ly86, Ly9, Ly96, Map3k20, Meig1, Mela, Mir142, Mir340, Mir350, Mir505, Mis18bp1, Mki67, Mmp12, Ms4a1, Ms4a4b, Ms4a6b, Ms4a6c, Ms4a6d, Ms4a7, Msr1, Mt2,
Mx1, Mybl1, Mzb1, Naip2, Ncapg, Ndufb4, Ninj1, Nkg7, Nlrc3, Nlrc4, Nlrc5, Nlrp1c-ps, Nos2, Nusap1, Oas1a, Oas1b, Oas2, Oas3, Oasl2, Oosp1, Or13a27, Or5v1b, Orm1, Orm2, P2ry10,
P2ry13, Pcdh15, Pclaf, Pdcd1lg2, Phf11a, Phf11c, Pilra, Pilrb2, Pira2, Pirb, Pla1a, Pla2g2d, Pla2g7, Plac8, Platr25, Plbd1, Pld4, Plekhs1, Plk4, Pole, Prnd, Procr, Prr11, Psmb5, Psmb8,
Psme2, Psme2b, Ptafr, Ptpn22, Rasgrp1, Rfc4, Rgs1, Rgs13, Rn4.5s, Rpl39, Rps27l, Rsad2, Runx3, Saa3, Sash3, Scimp, Selenok, Sla, Serpina1b, Serpina3f, Spic, Serpinb9, Sf3b5, Sfrp1, Sgo1,
Sh2d1a, Slamf1, Slamf6, Slamf7, Slamf8, Slc11a1, Slc1a2, Slc26a4, Slc2a6, Slc6a20a, Slc7a11, Slc7a2, Slc7a8, Slfn10, Slfn8, Slpi, Smc2, Smpdl3b, Snora3, Snora44, Snora52, Snora73a, Snora73b, Snora74a, Snora7a,
Snord104, Snord116, Snord118, Snord3a, Snord53, Snord82, Sp140l1, Spag5, Spi1, Spib, Stap1, Stat1, Stil, Syce2, Tank, Tap1, Tbx21, Terc, Tespa1, Tfec, Tgfbi, Tgtp1, Themis, Tigit, Timp1,
Tlr1, Tlr11, Tlr13, Tlr7, Tlr8, Tlr9, Tmem106a, Tnf, Tnfaip2, Tnfrsf9, Tnip3, Top2a, Trat1, Trav3n-3, Trgv2, Trgv4, Trgv6, Trim30a, Trim30d, Trpm2, Ttc39c, Tvp23a, Tyrobp, Ubd, Upp1,
Usp18, V165-D-J-C mu, Washc3, Wfdc17, Xcr1, Zbp1, Zc3h12d, Zfp455, Zfp781a, Zfp950, Zfp983

Down-regulated or lower (114):
Abca8a Acot1 Acta1 Actc1 Adgrf5 Adra1a Adrb1 Ager Akap5 Aldh1a1 Aqp1 Atp2a1 Bpifb1 Ca3 Calm2 Cavin2 Cbr1 Cd209a Cd209f Cdkn1c Cdo1 Ces1d Cetn4 Cfap263 Cfd
Chchd2 Chil3 Ckmt2 Clec14a Coxfa4 Cpe Crip2 Cyp1a1 Ear1 Ear12 Ednrb Elof1 Entrep1 Fabp4 Fev Fibin Fmo1 Fmo2 Fos Gap43 Gdi1 Gja5 Gm4956 Gsn Gsta3
Gstm1 H19 Hba-a1 Hbb-b1 Hbb-bt Hoxa5 Hp Hpgd Id4 Ier3 Igfbp2 Igfbp5 Igfbp6 Inmt Itga8 Jcad Kdr Mb Micos10 Mir27b Mir703 Mybpc1 Myh1 Myh10 Myl7
Myzap Nppa Npr3 Or6c8 Pam Pck1 Pcolce2 Pdgfra Prickle1 Pygm Rbp1 Rn28s1 Rny1 Rpl13 Rrs1 Rs5-8s1 Scgb3a2 Scn3a Septin4 Slc38a5 Snord22 Snord61 Srsf5 Tagln Tcf21
Tek Thbd Tmem100 Tmem204 Tmt1a3 Tnnc1 Tnnc2 Tnnt3 Tspan12 Tspan13 Tspan2 Tspan7 Tspan8 Vegfd

Study: GSE48027
